Set: GSE216274,GSE216292 4 V 1 PALBOCICLIB HUMAN
Species: Homo sapiens
Database: Enrichr library RummaGEO DrugPerturbations 2025
Study: GSE216274, GSE216292
Set type: genes differentially expressed after treatment with a drug or compound
Resource: https://rummageo.com/

Up-regulated or higher (579):
ABCB1, ABCC10, ABCC8, ABHD16A, ABTB2, ACAD10, ACADVL, ACOD1, ACOX2, ACP2, ACSL4, ACTR10, ADAMTS14, ADAMTS7, ADARB1, ADCY6, AFAP1L2, AGAP2, AGPAT4, AHCYL2, AK9, AKAP6, AMER1, AMHR2, AMN1,
ANKRA2, ANKRD35, ANKS1A, APBA1, AQP12B, ARHGAP23, ARHGAP30, ARHGEF17, ARK2C, ARL8A, ARMCX1, ARMCX3, ARMCX5-GPRASP2, ARRDC4, ASAH1, ASIC4, ATOSA, ATOSB, ATP13A2, ATP2B4, ATP6AP1, ATP6V0A1, ATP6V0D1, ATP6V1H, ATP8A1,
ATRN, ATXN7L1, B4GALNT4, BBC3, BBS1, BCAS3, BCL6, BCR, BEX4, BHLHE40, BLCAP, BMERB1, BOK, BORCS5, BRINP3, BSDC1, BTBD9, BTG2, BTN3A3, BTRC, C12orf76, C14orf119, C19orf12, C1orf50, C1QTNF1,
C22orf23, C4orf50, CACNA1B, CADM4, CALCOCO1, CAMK2B, CAPN5, CCDC112, CCNDBP1, CCNG2, CD163L1, CD47, CDH23, CDS2, CELF4, CEP170B, CERS4, CERS6, CFAP263, CFAP95, CFAP97D2, CHAC1, CHGB, CHIC1, CHPF,
CHPF2, CHURC1, CLIP2, CLIP3, CLMN, CLN8, CLSTN3, CMIP, COL13A1, COLQ, COPA, CORO2B, CPEB4, CPT1C, CRABP2, CRMP1, CRTC1, CSNK1D, CST3, CTIF, CTSA, CTSB, CYB5R1, CYFIP2, CYP26B1,
CYP26C1, CYP3A5, CYP3A7-CYP3A51P, CYTH3, CYTL1, DACT3, DBT, DCLK1, DCUN1D3, DCX, DDAH1, DEFB134, DGKB, DGKD, DGKQ, DHRS3, DIP2C, DIXDC1, DLGAP4, DNAAF9, DNAH1, DNAJB9, DNAJC12, DOCK6, DPP6,
DPYSL4, DRP2, DTNA, DUSP3, DYNC1I1, DYNC1LI2, EBF1, EDA, EHD3, EIF4A2, ELMO2, EPCAM, EPHX2, ERBB2, ERCC2, ERCC6, ERMAP, ERVFRD-1, ETFRF1, EVI5L, EXOC4, EXOC7, FAM120B, FAM161B, FAM171A1,
FAM174A, FAM219B, FAM229B, FAT2, FBLIM1, FBXL20, FGD6, FIG4, FKBP10, FLNB, FMNL3, FNDC4, FNDC5, FOXO4, FYCO1, GAA, GABARAPL1, GARNL3, GATA6, GDAP1, GDF15, GDPD1, GFM2, GFOD2, GGT7,
GJA5, GKN1, GLRX, GOLGA2, GPC2, GPR155, GPR173, GPR83, GPRASP1, GPRASP2, GRAMD1B, GRB2, GREB1, GSDMB, GSDME, GSTA4, GSTK1, H2AC6, H2BC21, H3C7, H4C15, HADHB, HAS3, HBEGF, HBP1,
HGSNAT, HID1, HMGCL, HOMEZ, HOXD1, HOXD8, HOXD9, HRK, IFIT3, IGSF1, IL10RA, ING4, INPP4A, IQUB, IRGQ, ISY1-RAB43, ITFG1, ITGA1, ITGA3, JARID2, JPH4, KATNIP, KBTBD11, KCNA3, KCND1,
KCNMA1, KCNQ2, KCTD10, KCTD13, KCTD21, KDM4A, KDM5B, KDM6B, KDM7A, KIAA0319L, KIAA0513, KIF3C, KIF5A, KIF5C, KIFAP3, KLHL24, LAMA5, LASP1NB, LDB2, LDOC1, LETMD1, LIMK1, LMBR1L, LMTK3, LOC100288966,
LONRF2, LRSAM1, LTBP3, LYRM9, MADD, MAFK, MAML3, MAN2B1, MANBA, MAP1LC3B, MAP3K12, MAP6, MAPK10, MAPK8IP3, MAPRE3, MAPT, MARK4, MATN2, MCF2L, MCF2L2, MEF2D, MFSD1, MICAL1, MID1IP1, MIDN,
MINDY3, MKRN1, MLYCD, MMP2, MOAP1, MPP2, MTSS1, MTURN, MXD1, MXD4, MXRA7, MYBPHL, MYO5A, NACAD, NALF2, NAPB, NAV1, NBR1, NCALD, NCAM1, NCKAP5L, NCSTN, NDFIP1, NDRG4, NEIL2,
NEU3, NGB, NIPAL3, NIPSNAP3A, NISCH, NMNAT2, NOVA2, NPIPA8, NPIPA9, NPIPB2, NPTX1, NR4A2, NRXN1, NSMF, NSUN6, NT5C2, OGT, OLAH, OPTN, OTUD1, P2RX6, PACS2, PAFAH2, PANX1, PARM1,
PARP6, PCDH12, PCDHA11, PCDHA4, PCDHA8, PCDHGB1, PCNX2, PCSK1N, PCSK5, PDCD4, PDGFC, PDZK1, PFKM, PGAP3, PGM2L1, PGPEP1, PIGM, PIK3CG, PIK3IP1, PINK1, PITPNA, PKD1, PLA2G4C, PLAT, PLEKHM3,
PLK2, PLPP4, PLPP6, PLPPR3, PLSCR3, PLXNA3, PNMA8C, PNPO, POLD4, PPARD, PPIP5K1, PPP2R5B, PRAF2, PREPL, PRKCH, PRNP, PSKH1, PTPRA, PTPRS, RAB39B, RAB5A, RAB5B, RAB6B, RAB9B, RABGAP1L,
RALGDS, RARA, RET, RFK, RFTN1, RGS4, RHBDD2, RNF146, RNF41, RRAGB, RTL8C, RUFY2, RUNX2, RUSF1, RXRB, SALL2, SARAF, SARM1, SATB1, SBK1, SCAPER, SCG5, SCN2A, SCN5A, SDC3,
SDSL, SEMA6C, SEMA6D, SERINC1, SERINC3, SESN3, SGIP1, SH3BP5, SH3BP5L, SHANK2, SHC2, SIAE, SIPA1L2, SLC18A2, SLC25A16, SLC25A27, SLC30A4, SLC35D2, SLC37A3, SLC38A7, SLC41A2, SLC4A3, SLC6A17, SLC6A2, SLCO2A1,
SLIT2, SMAD3, SMAGP, SMG6, SMIM28, SMIM29, SMPD1, SNAP25, SNX30, SNX32, SPATA31H1, SPATA7, SPIN3, SPRED3, SPRN, SPRYD3, SPTAN1, SRGAP1, SRGAP2, SRRM4, SSC5D, STK10, STK25, STMN4, STRIP1,
STX12, STX4, SUSD1, SUSD2, SYBU, SYN1, SYNGR1, SYNGR3, SYNPO, SYP, SYT12, SYT5, TAX1BP1, TCEAL7, TCP11L2, TCTA, TDRP, TECPR1, TERF2IP, TFDP2, THBS3, THNSL2, TMC3, TMC6, TMC7,
TMEM182, TMEM187, TMEM232, TMEM260, TMEM59L, TMEM63B, TMEM86A, TOLLIP, TOM1, TOM1L2, TP53BP1, TP53INP1, TP53INP2, TP53TG3F, TPRG1L, TRABD2B, TRAPPC2, TRNP1, TRPM8, TSC22D3, TSPAN11, TSPAN17, TSPAN7, TSPYL2, TSPYL4,
TTC19, TTC39C, TTLL11, TUBB4A, UBE2E2, UBFD1, ULBP1, ULK1, USP35, VAT1, VIPAS39, VLDLR, VPS39, VTN, VWA7, WARS1, WASHC2A, WDR11, WDR45, WDR48, WDR49, WIPI1, WIPI2, XNDC1N, YIPF3,
YPEL2, YPEL4, YPEL5, ZBTB46, ZBTB7C, ZDHHC9, ZER1, ZFAND3, ZFHX2, ZFTA, ZFYVE1, ZFYVE27, ZKSCAN7, ZNF133, ZNF404, ZNF419, ZNF425, ZNF512, ZNF556, ZNF610, ZNF674, ZNF697, ZNF780B, ZNF793, ZNF84,
ZNF862, ZSCAN18, ZSWIM4, ZSWIM8

Down-regulated or lower (1491):
DIAPH3, GFER, NFKBIB, GNPAT, PARP1, LARP1B, THOC6, EXOSC6, ARL3, MMS22L, SORBS3, MRPL20, PPP1CC, RRM1, LLGL2, RFC5, ATAD3A, CWC15, DRD2, POMZP3, GTPBP6, SELENON, EEF1AKMT2, MCM3, SNRNP40,
PSMD11, RNASE3, PRIM1, EXOSC3, ATP5F1C, MRPL9, CASP3, ZGRF1, LBR, INO80E, POLK, TMEM97, SF3B2, CKAP5, EPHA5, PSMD12, RPP30, CCDC137, HSPA14, HINT2, TRPA1, CDK5RAP2, CYREN, POGLUT3, NTMT1,
COA6, UBE2T, PRRT4, TENT4A, FANCG, THAP7, IDH3A, SMYD5, ACBD6, CENPV, MYBL2, ANKRD54, NELFB, LIMD1, MRPL38, CENPH, PBK, LMNB2, MAZ, GPX3, MLEC, POLR1B, UQCC3, MYO19, CHD1L,
ATAD2, MKI67, SLC37A4, UTP18, NOL9, ESCO2, DPP9, CEP43, PRRX2, BAK1, CAND1, DHX33, MEX3D, SLC25A5, TBC1D31, MYO1E, IDH2, PSMC3IP, EIF4E, CHCHD2, EXOSC9, RRP36, KIF4A, ARL6IP4, MRPL34,
BCL7B, CEBPB, HAUS4, SACK1D, ARSK, DEK, NEK2, RBBP4, FASTKD3, ARL6IP6, MAGOHB, GSR, SHLD2, AK6, DTYMK, TOMM6, RFXAP, SLC25A3, SHISA3, MAPRE1, MRPS18C, PIF1, CFDP1, UBQLN4, TARDBP,
TIPE1, MRPS10, DNAJC5, ACOT2, XRCC6, KIF24, TCF19, XRCC2, ENOSF1, COG4, CENPU, C1orf35, CLSPN, ZNF787, RAB5IF, KMT5A, DOLPP1, UNG, KREMEN2, CNOT9, ITPRIPL1, BRCA2, GPM6B, DCLRE1A, CDCA3,
TUBB, PRPF8, CHCHD3, POLR2J, DHTKD1, ANAPC10, ABCB10, SDHC, NUDT8, PSMD8, CS, ERG28, RP9, MRPL11, ERAL1, BRCA1, DTD1, MAP3K4, RBM17, NPR2, GXYLT1, FBP1, NRM, TRERF1, NUP160,
KAZALD1, DHODH, PSIP1, NAA15, ERCC6L, CENPK, SART1, NSUN5, DDX56, LRRC59, CKS2, AS3MT, SEPTIN8, WTAP, MRPL12, SLC10A4, XPO1, TTLL12, LOC112694756, TTI1, KNTC1, NSFL1C, TPX2, NCAPD3, PRR14,
KCNAB3, LSM2, NTHL1, KIF15, TP53, ABCE1, GAR1, SLCO4A1, HNRNPDL, VPS54, FZD2, PEPD, ACD, MAPK14, PATL1, UBR7, ICMT, NXPH2, CENPF, POLE2, SLC25A21, DNAJC8, COQ9, HMGN2, NABP2,
SPC25, MRPL39, RERG, SGTA, NUP37, ST20-MTHFS, SLC36A4, RBBP6, HAT1, RTEL1, TIFA, CENPI, RBM42, SUPT16H, EMD, DDX54, SIVA1, UBE2S, RANBP1, BUB1, METTL2B, YJU2, SNX17, PRCC, FANCD2,
HNRNPAB, COMMD4, MCRS1, PRR11, POLA1, MAT2A, P3H4, PIGU, TAF9B, MFSD2A, MBD4, CDC14A, CORO1C, SCHIP1, RBMX, UBE2N, TMED1, ARPC1A, ZBTB42, MRPS15, MASTL, DARS1, AAAS, WDCP, CHMP1A,
ARPC2, ARID3A, EIF2S1, CDK1, TCP1, KPNA2, MPDU1, GMNN, PRKCA, NSD2, FARSB, BRI3BP, CENPX, PSMB7, SMC3, CKAP2L, PHF13, DBR1, OIP5, PSMA5, INO80, CACYBP, PSMA6, NEURL1B, TOP2A,
MCM6, CSE1L, TMEM18, DIAPH1, GOT2, POLR2E, TBC1D10B, EIF4E2, MEA1, SRSF3, HMGB1, SPCS1, PTBP1, FOXJ2, PSMG1, CTNNBL1, INPPL1, NCAPG2, FAM110A, PPY, PRPF19, CSTF2T, KIF22, ILF2, PSMB1,
DNTTIP1, MSRB2, RBL1, CFAP119, UCK1, CLPP, VRK1, IRX6, MTERF3, CPSF3, SOAT1, FDPS, FRG1, TOE1, SUGT1, NRP1, TAGLN2, DYNC2I2, AKR1B1, PXMP2, ARHGAP11A, DAXX, NUDT5, KDM2B, H2AZ1,
GRWD1, MTHFD1, MCM7, PLEKHF2, SENP1, RPUSD2, PRDX4, DCPH1, GPN3, NAA16, GPS1, C17orf58, JADE2, TMEM70, TIPIN, LIN9, RNASEH1, PSMG2, ARHGEF10, ZC3HC1, STT3B, TAF5L, GK5, FAM124A, NCBP1,
EIF4EBP2, HDHD5, TYMS, EXOSC2, SLC25A40, AKT1, CEP20, SARNP, NUP153, LUC7L2, SFPQ, FANCE, METAP2, DDX47, SNRPF, DHX38, PRPSAP1, MESD, NUP54, STK39, SPIDR, TOPBP1, CNOT10, EZH2, MYBL1,
SRSF4, TAF4, KHK, DPEP3, SNRPD2, PMF1-BGLAP, CCDC134, MOGAT2, FAM120A, G3BP1, UBE2R2, UBE2C, NXT1, NEK4, CCND3, UQCC2, NTAQ1, COQ2, MELK, RCC2, KLHDC3, TOMM40, MRPL14, MED16, ENOPH1,
MLST8, MALSU1, WDHD1, ANLN, LSM5, TRIM24, CYP51A1, SLBP, CIAO2A, CDCA7, NUP93, CDCA4, CMC4, DSCC1, SLC1A5, TANK, SNX3, POLR2D, NEIL3, NELFCD, MRGBP, KIFC1, ADNP2, TCF7L1, COA1,
MDC1, EIF4A1, NT5C3A, MARVELD1, CNTLN, ORC6, HJURP, TOP1, TCERG1, DBI, KHSRP, PHF5A, LDHA, STMN1, KPNB1, SSU72, RNASEH2B, COA7, WDR18, RNASEH2A, ALDOC, ZNF689, DHDDS, HSPBP1, MAP4K2,
RUMY3, SNRPE, IQCB1, PPIE, MYH10, RPS6KA4, IGFLR1, APEX1, EXOSC8, STARD7, TRAM2, CHN1, CCDC59, DSN1, YY1, FBXO43, H2AX, TEDC2, EIF5, BORA, TACO1, ETFA, NIPSNAP2, HAUS5, HIRIP3,
CHAC2, WDR5, PPP2R5D, KIF1C, CSNK1G2, SPA17, SH3D19, FAM111B, SCML1, SART3, CCNB1, SEPHS1, SSRP1, RNASE7, SRP68, ARHGDIA, TAF6, GAS2L1, MRPL52, FOXM1, PPM1G, NDUFA9, PPP4R3A, PSMD3, MRPS35,
HNRNPA3, EPOR, PSRC1, TMCO4, TTC13, PECR, PKM, ZC3H18, MVK, RIOX1, EXOSC10, SNX2, NUP35, CENPB, NGDN, FBXO5, CRYZ, SLC4A2, SMN1, METTL2A, TCTN2, KIF20A, NUSAP1, RFC4, CDC25C,
GEMIN6, MARCKS, TMEM41A, PSMA1, RELT, SZRD1, NDUFS4, STIL, SAPCD2, TUBG1, ELP5, UFD1, SDHA, AURKA, LRP11, TTF2, MRPL51, DERA, COASY, EIF6, ARL6IP1, UBE2I, KRIT1, ADI1, TMEM109,
TIMELESS, MTMR12, GET3, NUDT15, HMGA1, CDKN3, TLCD1, INCENP, TMEM14B, FN3KRP, HNRNPM, CDC45, WDR62, TMEM126A, H1-10, IQGAP3, TBC1D1, GABPB1, SELENBP1, PSMD6, MVD, SEPTIN11, PARP2, FUZ, UBE2D3,
ZCCHC8, WAPL, SNRPC, BRMS1L, ATG4D, HELLS, IFT56, MRPL1, MIS18A, POP5, PAXX, POC1A, LRRC45, CCDC43, KXD1, SND1, NUP98, PHF19, KNOP1, ABHD15, ARL4A, RALY, C21orf58, ZBTB2, PTGES3,
OTULIN, COPS3, DEPDC1B, DEPDC1, UCK2, EEF1D, PSMC3, GPN1, GK, ENO1, SMC1A, ATG3, CDC6, ILF3, RBM10, RRAD, SLC29A1, ANP32E, GNB2, KAT8, RANBP3, DHX9, IRAK1, YWHAQ, LAMP5,
HADH, BEND4, GPS2, RPA3, LSM3, GUCD1, SSBP2, SUV39H1, KIF23, NOL12, NCAPD2, PPP2R3C, SMC4, SLC39A1, TIMM10, GTSE1, TFDP1, NSA2, CUL3, POLH, MRM2, SPINDOC, CTNNAL1, TCIRG1, AGTRAP,
WNT3, DCXR, CDH10, CDCA5, SMCO4, THOP1, POLR3K, HNRNPH3, MRPS7, FBXO45, RBX1, PTMS, RAB33B, CYB5R5, COPRS, HAX1, ACYP1, VDAC3, CCT2, HNRNPK, GTF3C5, TOR3A, USP28, BANF1, NEMP2,
PRPS2, LARP4B, DNAJC21, CNOT11, ITGB3BP, ECT2, AKR7A2, MRPS34, PAQR4, USP39, EI24, ZWINT, PM20D2, MRPL49, FOXRED2, RAB8A, SYNCRIP, SFR1, NECTIN3, ARHGEF39, NFKB1, SLC4A1AP, UXT, RACGAP1, PRIM2,
PEG10, RBM14-RBM4, TUBB6, TRIAP1, KCTD18, IDH3B, COMMD8, E2F7, URB2, NUP58, TSEN54, UTP4, CXXC1, CPSF7, DDX23, TADA2A, SKA1, MSRB1, TIMM13, C1QL4, METTL16, FBL, VPS26B, PPP1CA, UBE2L3,
MIF4GD, RUVBL1, MSH6, POLR2H, CYB5B, PHGDH, PPT1, JMJD8, RAB12, NCAPG, FCF1, C1QL1, GINS1, EXO1, PABIR2, LTAP1, FEN1, RAN, EWSR1, C12orf43, NCAPH, PSMB2, TIAL1, DNASE2, HMBS,
CHAMP1, CDK4, PRRT2, TBC1D2B, SRSF10, PGAM5, TUBGCP3, DBF4, SLC25A11, CABLES2, NENF, DGCR8, SHMT2, CDCA8, NUP43, MCUR1, ATP5F1B, MDH1, PSMD14, ABHD3, WRAP53, NF2, MCM8, ZMYND19, CEP85,
RWDD4, CBR3, NAP1L4, U2AF1, SNRPG, KLK1, POM121C, LACTB2, SUV39H2, HMCES, NR2F2, PLK4, NLE1, MIX23, ADCY8, CYB5A, CMC2, DNAJC9, CHST14, MAIP1, PRKD3, MRPL37, LYN, HPGDS, NLRP2B,
TXLNG, ZDHHC16, HAUS2, CCNJ, CHEK1, ASF1B, DHX15, REEP4, VPS25, SEPTIN10, INTS8, RRM2, RHNO1, SLITRK5, ZC3H15, TMEM106C, SAP30, JADE1, CCT5, TUBB4B, JMJD6, PRPF38A, NUF2, HAUS8, SLC1A3,
IPO5, PA2G4, ANAPC7, TICRR, HAPLN3, SAC3D1, EIF4H, TRA2B, SLC16A10, INSM2, MANF, MGME1, ZDHHC6, NDUFA6, TMUB1, MMAB, SRRT, NCAPH2, WDR90, PAGR1, LMF2, SMPD4, CALHM2, PRTFDC1, ASPM,
FAF1, MCM5, RBBP7, CCNB2, PNRC2, POTEF, ACOT7, TREX1, CEP63, CCNF, PPWD1, HNRNPA2B1, AOPEP, WDR76, COPS5, ZDHHC18, NUP107, PARN, NRF1, DHRS13, SLC39A14, ITGB1BP1, NDUFB6, CTDSPL, IFT25,
MTMR10, ARAF, DUSP12, CTDNEP1, CHCHD5, PSMD2, LYSET, NUDCD2, COX18, GPD2, KIF2C, TBCA, ACTG1, SNX5, RECQL4, PHAX, PCBP1, ABCF1, ECI1, NAE1, GMPS, CD2AP, YWHAE, ZNF395, PKMYT1,
RAD9A, KHDC1, CGN, HMMR, NDE1, DNMT1, PPP2R5A, THOC7, KRR1, PRPF3, ACTL6A, ALYREF, LSM4, DPEP2, KNL1, PGAM4, BRD4, HDGF, PDIA4, C8orf48, CPSF2, ARHGAP19, DNAJC22, SEM1, MZT1,
HAND1, PARP16, XXYLT1, CNTROB, C11orf98, CCT6A, TKT, HDAC9, LRR1, UBA2, DOT1L, AP1M2, TP53I13, MYDGF, KIF18B, TOP3A, POLR1A, CCDC167, SDHD, TECR, CDT1, DDB2, PSMA3, LDLR, MAPK9,
FKBP5, CNTNAP2, MND1, PKN3, EED, MTFP1, TUBGCP4, TBP, SLC39A8, NUDT1, UCP2, PDCL3, DPF1, WDR4, PSMC1, RFWD3, MUSK, TULP3, CELF1, SNW1, GUSB, R3HCC1, RXRA, SAFB, MCMBP,
GTF3C6, TPI1, LMNA, NUP188, EFTUD2, RCC1L, RAD23A, PMVK, ARF6, SMIM10, POLD2, OAZ1, SPC24, SLC39A4, ELAVL1, SGCE, DCLRE1B, RPSA, JPT2, RAB1B, U2AF2, DONSON, KBTBD7, CHRAC1, PAPOLA,
XRCC5, BAD, SMYD4, PIGX, TMEM183A, AIFM1, PSME3, GALK1, HAUS1, SKA2, PSMA7, ANKRD9, LMO1, HTR3B, HES6, ATRAID, POLR2G, SCAMP2, POLD1, MCM10, RABL6, KIF20B, SEC13, PSMB6, OSBPL11,
PRDX3, SPDL1, RTRAF, KLF15, PTPRA, CDK2, NDUFV2, SPCS2, HRAS, GNA11, PCNA, IRS1, ERH, PI4K2B, ZNF367, DCTD, SPSB2, MRPL53, GPR3, CDK2AP1, SF3A2, SAAL1, CENPQ, RAD54L, PRPF4,
UBL4A, PEF1, BDH1, PCDH9, STT3A, CDC20, NDUFB10, SF3B3, USP54, MDM2, POLE3, EIF3G, SF3B4, GTF2A2, PSMC5, RAB28, LYAR, PTN, THUMPD2, ENKD1, GLE1, CENPW, BUD31, EIF5AL1, AURKB,
CENPO, ESPL1, TP73, PRC1, SHCBP1, MAML1, LRIG1, BTN3A3, CUL1, RAD51, ILKAP, RBBP8, CCDC85B, PCLAF, NSMCE4A, CISD3, NOP14, DDX55, GAPDH, NEMP1, NT5DC2, CDK2AP2, NR4A1, RIMS2, CCNE2,
FUBP1, GLRX3, LAGE3, SPAG5, DDX46, HNRNPH1, HSD17B11, RAD21, NDC80, UTP11, ADPGK, ADAM15, FANCA, ZW10, PKP4, QNG1, BLOC1S1, PSMC2, NQO2, ZNF511, CSTB, HASPIN, CDC25B, ING1, PLAGL2,
DNAJC1, YME1L1, VPS29, ERLIN1, TAF8, FUS, POLA2, MT2A, PLK1, PDIA6, CASP8AP2, NASP, CCAR2, ZNF219, MTHFD1L, RCC1, DZIP1L, NUP205, HNRNPD, TMEM214, DDX39A, BZW2, CENPM, E2F2, STIP1,
RAVER1, PSMB3, TAF1B, CHAF1A, IRX5, DLGAP5, PPP1R14B, NFKBIA, TEDC1, ST3GAL4, UHRF1, ZNF732, CDCA2, SUCLG1, FBXO22, ZNF385A, DTL, KNSTRN, DDX18, ANKRD18B, SNRPB, PCBP2, FIRRM, SRSF1, CENPN,
RAB39A, RNF26, POP7, FANCI, DVL2, TPM3, SPART, PSMD7, GTF2H2, CNIH4, TK1, PCGF6, WBP11, KCTD3, ALDH7A1, BTG3, TRMT112, SRSF7, SRSF9, ANP32A, SFXN1, METTL17, DHPS, ISY1-RAB43, DCPS,
RRS1, LMO4, MAD2L1, MRPL48, HSPE1, TATDN2, RAD51AP1, PFN1, CSPG4, ADAMTS1, KIFC3, HNRNPA1, TIGD5, SOAT2, EMP2, RUMY1, DHFR, SSNA1, EIF3J, SNRNP25, RPN1, CHAF1B, MAD2L2, HCFC1R1, ATP5MJ,
SNRPA, NUBP2, TTK, RMI2, NT5C, TACC3, RUMY2, LONP1, SF3A3, EMC8, IDI1, KTN1, EIF4A3, GNL2, FKBP3, SLC19A1, FAABTP, DPM1, NONO, MRPL43, IL11RA, PIK3R4, PPIA, CKAP2, NPM1,
ZNF736, TMEM203, YBX1, METTL21A, TMEM141, CEP55, CCT8, ARPIN-AP3S2, TFAM, MXD3, SRSF2, DAZAP1, SECISBP2, AGBL5, OPRD1, TFAP4, RSRC1, PDE4A, OXCT1, TLNRD1, ZNF704, MRPL54, SMIM7, SLC25A15, NUP155,
TUBA1B, APOBEC3C, ANP32B, MRPL23, RPLP0, ESYT1, STK24, CKS1B, EPN1, TIMM17B, GON7, CIP2A, ZNF207, NIF3L1, UNC93B1, ELOA, RPS19BP1, ZCCHC4, NUDC, METTL1, RAD51C, ZNF592, RNF34, SAMD1, MCM4,
SET, CENPE, CALML4, UMPS, NOP56, TROAP, ZNF26, RPL7L1, TRMU, NANP, BUB1B, TMX1, GTF3C2, DENND10, SETD6, IMPA2, SOX12, SHMT1, BLMH, CCT3, RUVBL2, THEM6, PDK3, MSANTD3, SFXN2,
USP1, DNA2, PROSER1, MTFR1, EMC9, HEXIM1, TDP2, COPS6, CEP152, B3GLCT, ZCCHC3, NVL, PSMA2, PSMA4, KIF11, POMP, YEATS4, GSTM4, NUP210, FNBP4, NUP85, HINT1, ASRGL1, ANAPC15, VKORC1,
UBP1, MTRFR, NAXE, SLC20A1, THAP11, AIMP1, ACOT1, GAMT, ADCK2, NHEJ1, HNRNPR, DUT, APEX2, EMG1, CWF19L1, IPO11, PAXIP1, HMGN1, PDAP1, ANKLE2, TMPO, POLE, OAS3, BRIX1, VCP,
PIMREG, TARS1, SKA3, RFC2, MRTO4, USP21, THAP12, TAF5, GEMIN4, MLH1, NR2C2AP, POLR2C, PAICS, TEX30, SIPA1, PTTG1, SLC25A33, KIF18A, CCDC34, KCTD9, DDX11, BUB3, BARD1, MRPL24, MEPCE,
MNS1, HIKESHI, HNRNPU, CCNK, APOO, HNRNPL, RASEF, MTA2, GADD45GIP1, SGO1, CNOT8, IKBKB, PRXL2A, ADRM1, C12orf57, RPS20, RANGRF, ENDOG, LMNB1, PIGW, MRPL58, POLD3, PGP, SRGAP2, MRPL18,
CENPS-CORT, ATP23, BIRC5, GLO1, P4HB, ZNF878, MRPL40, SH3GL1, HMGB2, TYRO3, CEP250, BCL7C, CDC25A, CTPS1, VTA1, CENPA, BAZ1B, PROC, BCL9L, ARRB2, COX8A, XRCC3, ZCCHC9, L2HGDH, CCHCR1,
UBAC1, SMARCD1, HNRNPF, CLN6, E2F1, CCNA2, ZBTB24, OTUD3, NAA50, SLC29A2, BUD13, FSCN1, SRPRA, VEGFB, GINS2, DCTPP1
